Mst1 Tko Segments Epididymis GSE138519 1
Mus musculus, Enrichr library RNAseq Automatic GEO Signatures Mouse

Study: GSE138519
Set type: genes differentially expressed between conditions of a GEO RNA-seq study

Up-regulated or higher (250):
Trip6, Gm10645, Lrrc8c, Neil3, Zfp950, Gm2a, Fhod3, Foxm1, Gpsm2, Cdc20, Micall1, Blmh, Rhbdf1, Zfhx3, Rab44, Anxa4, Idh2, Tgfa, Ccn1, Apaf1, Bicdl1, Nras, Mt3, Cenpe, Plxnb2,
Cep295, Ccdc112, Sipa1l3, Zfp608, Map3k14, Rnasel, Cep162, Tpx2, Cables2, Grb7, Celsr2, Cdca7l, Grb10, Cdh3, AA986860, Afap1, Card10, Klhdc7a, Birc5, Brca2, Myo9a, Mturn, Slc16a10, Lrp2, Gspt2,
Lig1, Wnt4, Nt5c3b, Ddah1, Mt1, Evc2, Celsr1, Kif20b, Fam171a1, Rbms2, Rab11fip2, Zbed4, Tchh, Npy6r, Myof, Scx, Lgals3, Hmgb2, Gabrb1, Timp1, Igfbp2, Amotl1, Mki67, Ackr3, Fyb2,
Bicc1, Specc1, Racgap1, Cobl, Prc1, Kcnq1, Sox4, Tctn1, Ppl, Mapt, Wfdc16, Samd14, Plet1, Kif23, Sestd1, Edn3, Fhl1, Prps2, Cd2ap, Trpv4, Hivep1, Ckap2l, Hdac7, Tmsb10, Gm2223,
Dbn1, Alox12, Adra2a, Nap1l1, Iqsec1, Pdlim7, Defb29, Nup210, Cish, Setbp1, Msrb3, Plekhh2, Myh10, Fanca, Tcp11l1, Ppp1r26, Pon3, Cdhr5, Myadm, Dennd2a, Topbp1, Plekhs1, Efnb2, Gpx3, Cdk5rap2,
Ercc6l, Kif22, Top2a, Cep83, Cnn3, Cdk6, Cldn8, Tfcp2l1, Slc30a2, Emp2, Cenpf, Slco2a1, Defb6, Atp6v0e2, Evl, Ephx1, Rarg, Kat14, Irx1, Il17re, Egfl6, Adgrg1, Slc30a3, Maged1, Doc2b,
Lbr, Clu, Wnt7b, Map1b, Peak1, Lin7a, Gm28230, Ptch2, Amotl2, Plxna2, Scnn1a, Fras1, Kif11, Kcnc2, Cdh16, Chrnb1, Tpm4, Pitpnm2, Slc38a4, Ctnnd2, Gm7694, Tspan1, Glul, Acsbg1, Pdzk1ip1,
Arl5a, Map4k4, Golm1, P2rx7, Fam149a, Muc20, Shisa4, Mal2, Ece1, Mthfd1l, Ptprm, Folh1, Itga2b, Ly6e, Slc38a5, Vwa2, Incenp, Grk5, Sdc3, Wwc2, Aspm, Cryab, Shtn1, Cpne5, Wwc1,
Smarca1, Veph1, Kif12, Apobr, Ywhah, Ncapg, Plxna3, Prkaa2, Morc4, HIST1H2AP, F2rl1, Blnk, Samd4, Epb41l4a, Arxes2, Resf1, Chpf, Syne2, Samd9l, Pzp2, Anxa6, Slc16a12, Atp10a, Tspan33, Abcc5,
Psat1, Slc15a2, Akap12, Anks6, Ace, Mme, Ptgs1, Slc25a24, Evpl, Ckap5, Hcfc1r1, Matcap1, Mfap3l, Grip1, Vill, Chdh, Wwtr1, Fhl3, Krt7, Atp11a, Pkhd1, Abcc3, Qser1, Mt2, Gstm5

Down-regulated or lower (250):
Mrpl37 Ankrd22 Palmd Runx2 Acap1 Sema5a Lurap1l Fcna Clec2l Asb18 Ncf2 Ociad2 Lipk Myo5b Plvap 9330159F19Rik Ovch2 Krt23 Ficd Ttyh1 Selenok Ca2 Vldlr Defb21 Dok1
Rcn1 Fgg Apoc1 Derl3 Plpp6 Lap3 Pabpc1l Ero1b Rcn2 2510009E07Rik Dusp4 Lef1 Def6 Ptpre Gorasp1 Madd Zap70 Pacsin1 Lcn10 Dgkg Serinc2 Dusp6 Caskin2 Clpsl2 Tcea3
St8sia6 Dapl1 Gk Runx1 Teddm1a Klrg2 Kctd7 Cog4 Plk2 Ace2 Gvin2 Pafah2 Reep6 S100b Lpin3 Tlcd4 Fah B4galt4 Gjb6 Exosc6 Cox15 Defb48 Ptpn5 Sox13 Oxr1
Lbh Pdrg1 Ppard Emid1 Gria2 Optn Aldh3a2 Fmo13 Crisp4 MARC2 Trp53i11 Cyb5r2 Gm5916 Peds1 Inpp5d St6galnac2 Il4ra Epcip Rasef H2-DMb2 Defb25 Nebl Slc7a5 Galnt10 Ly6g5b
Agr2 Enpp2 Dnm3 Mfge8 Mup6 Ppp1r18 Sstr1 Lingo1 Slc16a4 Ifitm3 Foxn2 Hectd2 Lyplal1 Tecta Cst12 Etv5 Tbc1d22a Sema3b Vps37b Cftr Pate5 Sspn Ttc39b Gcnt4 Slc66a1
Slc45a3 Emb Jaml Zmat4 Nxph4 Pgpep1 Nans Gpr45 Cndp1 Xkr7 Lratd1 Pja1 Was P4ha2 Herc3 Pde8a Tpst2 Cited4 Teddm2 Ddit4l Cst8 Actg2 Lypd8 Egfl7 Aldh2
Nsmf Hip1r Nav3 Cryba4 Pla2g5 Tubgcp6 Abcc4 AI467606 Itpk1 Slc25a25 Rnase10 Slc3a2 Tnfaip2 St6galnac4 Acsl1 Bcl2l15 S1pr3 Rtl5 Ctsh Tob1 Pdk1 Acox1 Oxtr Syk Rab3a
Pate10 Ism2 Bag3 Gcnt1 Mospd1 Aldoc Prnp Trim36 Teddm1b Tenm4 Abcb9 Adam28 Lipf Lyrm9 Fga Slco4c1 Rilpl1 Clec18a Shc4 Ppp1ca Syvn1 Bpi Mpzl1 Bricd5 Pepd
Tspan6 St3gal1 Cab39 Inhbb Glb1l2 Ptpn22 Rgs3 Igf1r Etv4 Cebpa Ctnnbip1 Impa2 Kcnh3 Slc16a13 Cfap54 Sdc1 Cyb5rl Lcn8 Plcg1 Urod Cttnbp2 Ncmap Gopc Kctd1 Mfsd2a
Qdpr Slc7a11 St3gal2 Aldh1a7 Cd38 Man1a Sec11c Trak2 B4galnt1 Fam222b Cstdc2 Kctd17 Rassf3 Kcnj11 Lcn9 Cdc42ep4 Creld2 Ptprg Chn2 Slc1a1 Sytl1 Peli1 Cd63 Ypel5 Pcsk5
